SERINC3
Homo sapiens, Harmonizome dataset CM4AI KOLF21J CRISPRi Gene Perturbation Atlas

serine incorporator 3.  (NCBI Entrez Gene Database, 10955)

Set type: gene perturbation
Association: gene-gene perturbation associations by differential expression of gene A following perturbation of gene B
Measurement: gene expression by RNA-seq

Increased expression (197):
SLC6A18, GPR52, SERPINA10, GNLY, CYP2E1, CD160, OSGIN1, RIMBP2, TM4SF20, TNFSF15, GPR55, MS4A4E, ABCC9, CD274, INHBB, CSRP3, MYO7B, TNFRSF13B, ASB15, CDH5, CHRNG, LMO1, PAX8, BMP5, SULT6B1,
RSPH1, KLLN, CHRNB3, MYL5, ITIH2, PRR29, SLC22A9, ATOH1, KRT78, PAX7, LILRB4, ASPA, FAM221B, TPM1, PARP10, FOXJ1, BRICD5, CRYGA, PNLDC1, LRTM3, FKBP6, CYP2C8, LMNTD1, WDR64, ARMCX5-GPRASP2,
GATA4, MLANA, SDR16C5, MOV10L1, GBP3, HAO2, WASH8P, H2BC12L, SMIM43, GLYATL1B, DNAAF6, GARIN5B, GSTT4, CPLANE2, CES4A, GPR85, TAS1R2, ZSWIM4, ITK, OASL, SLC35D3, GRXCR1, PIGZ, NDRG1, CCDC116,
TMPRSS11A, CD48, ULBP1, TAS1R1, ARMC12, BLNK, BARX2, CCR8, MIP, MIA, SLC45A2, DMBX1, FAM187B, HLA-DOB, BTNL2, CST7, TPPP3, LCNL1, NT5C1B, DCN, DNAJB13, KCNK9, FNDC8, PALMD, DYDC1,
SLC25A52, GBA3, PRSS50, MC5R, SUN5, AQP7, CLRN1, AMH, TH, ASTL, FBXO40, UFSP1, VWA3B, SERPINA5, BAHCC1, FIBIN, TRIM55, CYS1, CLEC4C, F2RL3, F2RL2, FNDC9, HSPA1L, CXCR6, ACKR2,
CEACAM20, ADRA1B, SLX1A, MBLAC1, PPP1R3G, SPDYE2B, RBMXL3, LAMB4, RAB7B, DBH, GOLGA8T, CD22, CCDC83, OR6J1, TEX35, ATP6V0D2, VTCN1, SLC7A4, FGF16, POTEF, ZBED6, IL23R, PRRX1, TRPM8, ZNF518A,
COL2A1, KCNIP2, GPHA2, DDHD2, USP32, RAD54L, RABEP1, TMUB1, RIN1, LRRC41, UBTD2, POLK, DOK7, GLB1L, SERPINB8, TROAP, MIB1, UBR7, CUZD1, RRAGC, CNTROB, S100A2, DENND6B, COL9A2, GRIN3B,
DNAJC28, STIMATE, UQCRQ, BAIAP3, RASSF8, FGF12, RER1, TAFA4, ZCCHC17, FIBCD1, GM2A, MARS1, XRCC4, TCEAL3, HYCC1, RNF13, AFG1L, ACSF2, RFX2, ZNF695, NIPA1, TEAD2

Decreased expression (115):
LINC02798, KLK1, PNMA6A, PON1, VSTM2L, MUSK, TNFRSF11B, LGR5, NPIPA8, BMP1, C2orf78, CAMK1G, KRTAP13-4, SERPINC1, KCTD4, DDX47, PCDHB14, CLDN1, STUM, MYL11, ODAD1, LINGO3, ALX1, TMPRSS7, SHPRH,
UBE2QL1, PRDM6, RBM44, CCR9, PDE1B, TMEM235, FAM178B, AGBL4, POTEJ, ATAD2, DACT3, FERMT3, SLA2, UBXN11, CST6, RUMY3, EPHA10, AQP4, EMILIN3, DRD2, ERVV-2, LRRC36, MB, PKLR, PCDHAC1,
KCNK7, UPK2, SLX4IP, ZNF611, SLC16A3, FAAP20, CNOT6L, KCNK12, HLA-F, ALDOA, SEC24C, AFMID, ZBTB8A, KAZN, PIWIL4, ZC3H11A, TSSK3, FARSB, SPPL2B, C2, RPTOR, PAH, DNAH6, PGLYRP1, PC,
JOSD2, LLGL2, MRPL55, SULT1C2, NGF, CHDH, PBX2, APMAP, NIBAN3, HNMT, BTD, AHSP, C4orf51, RGL4, RASD2, C1QTNF3, RSL24D1, MYRF, CLDN15, NAGPA, SHBG, SMIM18, ZNF585A, HPF1, ARHGEF39,
ARHGAP24, SGF29, ZNF76, ANO7, S100A10, MYD88, TARS3, BBOF1, HNRNPH1, NFATC1, RMP24, SLC19A3, ZKSCAN1, PGAP2, SKIDA1
